BRD-K63150726_-666_MCF7_6.0_h_10.0_um
Homo sapiens, Harmonizome dataset LINCS L1000 CMAP Signatures of Differentially Expressed Genes for Small Molecules

Set type: small molecule perturbation
Association: gene-small molecule associations by differential expression of gene following small molecule perturbation
Measurement: gene expression by L1000 assay

Increased expression (38):
SRPRA, EIF2AK3, TMED2, PDIA3, IFITM3, PDLIM5, HSPA5, 1060P11.3, SERP1, TMEM258, EDEM1, NUCB2, AGR2, SEC24D, CYB561, PPIB, KDELR2, P4HB, HSP90B1, PXDN, MID1, PRSS3, STT3A, MX1, FKBP14,
HMGCS1, RARRES1, CDH2, HSPA13, CDK2AP2, GFPT1, SEC63, SLC1A4, LRRC59, DSE, PGM3, WFS1, UFM1

Decreased expression (22):
- MMP3 (matrix metallopeptidase 3)
- TM4SF1 (transmembrane 4 L six family member 1)
- AZGP1 (alpha-2-glycoprotein 1, zinc-binding)
- TBC1D31 (TBC1 domain family member 31)
- GPM6B (glycoprotein M6B)
- LAGE3 (L antigen family member 3)
- GDF15 (growth differentiation factor 15)
- SLC75A1 (solute carrier family 75 member 1)
- LUM (lumican)
- RNF167 (ring finger protein 167)
- STX1A (syntaxin 1A)
- MYBL1 (MYB proto-oncogene like 1)
- CA2 (carbonic anhydrase 2)
- KRT17 (keratin 17)
- FAIM (Fas apoptotic inhibitory molecule)
- SEMA3C (semaphorin 3C)
- SCG5 (secretogranin V)
- ZIC1 (Zic family zinc finger 1)
- NAT1 (N-acetyltransferase 1)
- UCP2 (uncoupling protein 2)
- SPRED2 (sprouty related EVH1 domain containing 2)
- HOXB2 (homeobox B2)
